Organism: Rattus norvegicus
Source: Enrichr library DrugMatrix
Set type: genes differentially expressed in rat or human cells and tissues after a compound
Resource: https://ntp.niehs.nih.gov/drugmatrix/

Up-regulated or higher (313):
Serp1, Ostf1, Cpne3, Psmb9, Mbd3, Scoc, Psmd13, Samm50, Trrap, Psmb7, Acta2, Rapsn, Rassf5, Ccdc12, Apoe, Id3, Stat2, Hmox1, Rpl12, Fcf1, Maf1, Uqcrc2, Naaa, Smim14, Arrdc1,
Tmbim6, Cdr2, Nop53, Bud23, Cabin1, Lsp1, Mybpc2, Sdf2l1, Itgb2, Tnpo3, Dnase1l3, Ccl6, Pycard, Ccng1, Atp1b3, Ndufb8, Actn3, Oas1k, Phospho1, Fth1, Rnf10, Cdc42, Vcam1, Tpt1, Dennd4b,
Fabp4, Pglyrp1, Mag, Arrb2, Selenop, Gar1, Idh3g, Ypel3, C1qc, Rnf114, Psme2, Usf2, Ppp1r18, Ndufb10, Tcof1, Cndp1, S100a4, Cox6a2, Pgghg, Atp5mc2, Rhog, Irf7, Mob1a, Oxa1l, ARD1,
Lrg1, Shisa5, Cib1, Fbxw11, Brd2, Cma1, Trir, Gpsm3, Cnpy3, Map2k5, Col9a2, Ly86, Cox7a2l, Tmem176a, Iah1, LOC120101643, Lamtor1, Ctsz, Bri3, Papss1, Rpl29, Cdc25b, RGD1563521, Pgk1, Psmd3,
Akr1a1, Eif4a1, Cops9, RT1-Da, Ndufs7, Git2, Creg1, RGD1561181, Puf60, Gstp1, Ctdsp1, Septin1, C5ar1, Ywhag, Arap1, Irf1, Chst12, Tmem38a, Fcnb, Dnpep, Hp, Lilrb4, Cstb, Slpi, C1qb,
Prpsap2, Glmp, RT1-DMa, Atp6v1c1, Mmp9, Prkd3, Ethe1, Map4k2, Kmt5c, Ckm, Hopx, Mgat3, Ldha, Rab11b, Cox14, Alox15, Cc2d1b, Ncln, Cybc1, Ppp1ca, Tmcc2, Ppp3ca, Cnn2, Syk, Lgals1,
Fermt3, Agl, Map2k1, Nubp1, Bach1, Araf, Smad5, Fmnl1, Erp29, Kansl2, Anxa1, Kmt2b, Farsb, Tpm4, LOC366772, Ddx1, Il16, Psme1, Emc6, Hcfc1r1, Cd63, Slc25a3, Sft2d1, Hemgn, Khk,
RT1-DMb, Stmp1, Pitpnm1, Lamtor2, Nkg7, Bsg, Ucp2, Mrps16, Tnip1, Tmem134, Flna, Pnpla2, Ybx1, Rtl8a, Atp5f1d, Atp13a1, Srgn, LOC498277, Rgs19, Mpp1, Dhrs1, Cd74, Tor1aip1, Pold4, Fkbp11,
Gtf3c1, Taldo1, Arhgap45, Lcn2, Gda, Sdhb, Eif4ebp1, Capg, Casq1, Cotl1, Btf3, Coro1b, Npm1, Orm1, Cnot8, S100a9, Ppp1cc, Nsa2, Myl11, Rab4b, Psmd4, Pfdn1, Sp110, Mrpl9, Bnip3l,
Arhgdib, Gnb1, Pik3cd, Cd53, Septin9, Tpsb2, Cycs, Acyp1, Msrb1, Plac8, Selenow, Vim, Ptpn18, Pmm2, Rps20, Npc2, Grn, Degs1, Slc48a1, Map3k12, Myadm, Spc24, Ttc1, Rpl10a, Atp5po,
Plbd1, Coa5, Tyrobp, Vsir, Ptp4a3, Sert1, Fbl, Lamp1, C1qa, Psma1, Gdi2, Aif1, Cox8b, Tbc1d2b, Psmb10, Hck, Ctss, Cd302, Acta1, Psmb3, Gpnmb, Pts, Psma6, Rpl39, Fcna,
Mat2b, Irf5, Bloc1s2, Cox19, Cmtm7, Alox5ap, Nap1l4, Arpc1b, Lyar, Rps17, Apoa1, Isca1, Csde1, Lamtor4, Lyz2, Limd2, Tgfbr1, Gatad2b, Prdx1, Dpp7, Tnni2, Grk2, Stat3, Pip4k2a, LOC100910973,
Rnaset2, Adgre5, Pfdn5, Eif3g, Txnip, Chd3, Ddx27, Stk10, Cln6, Ibsp, Pgls, Vps29, Myo1g

Down-regulated or lower (287):
Abcb10, Abcb6, Actl6a, Adora3, Afg3l2, Akap12, Akap17a, Akt1, Alad, Alas2, Als2cl, Ankmy2, Ankrd10, Ankrd13c, Anp32e, Ap2m1, Arf5, Arhgap11a, Arl6ip5, Asxl1, Atad2, Atosb, Atp5f1a, Atp5mc3, Atp5mf,
Atp6ap2, B3GNT1, Bpgm, Brox, C17h6orf62-ps1, Ca2, Calm2, Cavin2, Cbln2, Ccna2, Ccni, Cdc50a, Cdca4, Cdca8, Cdh1, Cdk1, Cdkn2c, Cdv3l1, Cenpt, Cfl1, Chchd3, Ciao2b, Cic, Ckap5, Cks2,
Clk3, Clta, Cltc, Cnot10, Copb2, Cpeb4, Cr1l, Ctbp1, Dapk1, Dek, Derl1, Dhrs11, Dlgap5, Dnajc9, Dnmt1, Dohh, Dot1l, Dusp7, Dut, Dync1i2, Eif5, Eif5b-ps1, Emb, Emc10, Eri1,
Espl1, Ewsr1, Fam111a, Fam117a, Fam174a, Fancd2, Fbxo7, Fbxw5, Fgf9, Fgl2, Fhl1, Fn3k, Gata1, Gclc, Ghdc, Gins1, Glod5, Glul, Gmfg, Gpbp1, Gpcpd1, Gripap1, Gsta2, Guk1, Gypc,
H2ax, H2az2, Haus4, HIAT1, Hk1, Hmbs, Hmga2, Hmgb1, Hmgb2, Hmgn1, Hnrnpk, Hnrnpm, Hp1bp3, Hprt1, Hrg, Hspa8, Ifrd2, Igfbp5, Ilk, Incenp, Inhbe, Irak1, Katnbl1, Kcnn4, Kdelr2,
Kel, Kifc1, Pnp, Krcc1, Lcp1, Lig1, Lig4, LOC120102456, LOC685548, LOC690109, Lrba, Lsm14a, Ltap1, Lyl1, Macroh2a1, Mcm4, Mcm5, Memo1, Mgst1, Mier1, Minpp1, Mki67, Mknk1, Mmp14, Mmp2,
Mpst, Mrpl53, Mrps5, Msl2, Mthfd2, Mybl2, Myh9, Ncapd2, Ndel1, Nedd4l, Nfe2, Nlgn2, Nmnat3, Nptxr, Npy, Nup107, Nup210, Nup93, Nxt1, Orc6, Pabir1, Pacc1, Pcbp1, Pck2, Pdlim1,
Pecr, Pip5k1b, Pklr, Pld2, Ppp1cb, Ppp4r3a, Prc1, Prdx2, Prkar2a, Prph, Prps1, Psmc2, Psmd12, Ptcd3, Ptpn11, Rab6a, Racgap1, Rack1, Ran, Rb1, Rbbp7, Rbm10, Rbm39, Rbm8a, Rfc1,
RGD1564906, RGD1565157, Rmi1, Rnf139, Rnpc3, Rpl10, Rpl23, Rpl32, Rps11, Rps19, Rps3a, Rps6, Rps8, Rpsa, Rrm1, Scn4a, Sdcbp, Sec11a, Selenof, Septin5, Serbp1, Serf2, Sf3b3, Sfpq, Slc16a1,
Slc30a9, Sltm, Snrnp27, Snrpel1, Sod1, Sod2, Son, Sparc, Ssx2ip, Stmn1, Stradb, Stt3b, Swi5, Syvn1, Tacc3, Tacr1, Tagln2, Tardbp, Tcf19, Tcp1, Tcp11l2, Tfrc, Tgoln2, Thada, Tln1,
Tmed2, Tmed7, Tmed9, Tmem14c, Tmod1, Tmpo, Top1, Topbp1, Trak2, Trim27, Tspan3, Ttyh3, Tuba1b, Tubb4b, Tubb5, Txn1, Uba2, Ube2b, Ube2j2, Uhrf2, Uqcrh, Urod, Usp32, Usp33, Usp7,
Vdac2, Vdac3, Vwf, Wapl, Wdr13, Xpo1, Xpo7, Ybx3, Ypel4, Ywhah, Zc3h15-ps3, Zfand6

Set: Thioguanine-24 mg/kg in Corn Oil-Rat-Bone marrow-1d
